# Clonidine (hydrochloride)_LoVo

Organism: Homo sapiens
Source: Harmonizome dataset Tahoe Therapeutics Tahoe 100M Perturbation Atlas
Set type: drug perturbation
Association: gene-drug perturbation associations by differential expression of gene following drug perturbation
Measurement: gene expression by RNA-seq

Clonidine (hydrochloride) perturbation in LoVo cell line (Tahoe Therapeutics)

Increased expression (100):
FAT1 HNRNPH1 LMO7 EPS8 GFPT1 SLC7A11 CTBP2 EXT1 HNRNPA2B1 PTPRG RIMKLB SPTBN1 SLC12A2 ANKRD11 MYH9 TRIO PRELID2 IARS1 HSPA5 AGAP1 PLEC RNF145 FOXO1 CEMIP SHROOM3
ATXN1 TNRC18 HIVEP2 WWOX OGA DSCAM GOLGA3 MYO5B SMYD3 ZFC3H1 NEDD4L SND1 AHNAK UBR4 EGFR MYO1E FNDC3B PARD3B EEF1A1 RNF43 THSD4 DYNC1H1 MPRIP SAMD4A PPP6R3
ZFAND3 LGALS12 ASPH FBXL17 LOC105378220 PKP2 NOS1AP MARCHF6 GRB10 EIF4B CTNND1 ATP2B1 ARL15 WWC1 AFDN MSI2 AFF1 PLEKHG1 FOXP1 TANC1 RFX3 HSPA9 AARS1 TMTC2 BTBD9
HNRNPA1 TXNRD1 UGT1A6 TBC1D8 UTRN VPS13C OGT DDX39B RERE PCCA BCAS3 HDLBP SLC38A2 MARS1 LARGE1 ABHD17C PDZD8 DOCK5 AUTS2 ZNF638 UBR5 MAD1L1 XPOT HDAC4 ATP10B

Decreased expression (100):
GPRC5A, RPS12, RPS6, CALB1, CD55, GAPDH, PABPC1, ANXA2, HSP90AA1, RPLP0, RPLP1, TMSB10, CLDN4, RPS8, IL1RAPL1, RACK1, RPS19, TPT1, RPL34, RPL35A, RPS2, RPL26, CEACAM5, EZR, LDHA,
RPL37A, ACTG1, HSPD1, RPL23, DSG3, SERPINB5, RPL12, RPS17, RPL9, RPS3, PHLDA1, LRRFIP1, HLA-B, PTMA, POTEF, PERP, RPS13, PDIA3, F3, SERPINB1, ZSWIM6, ZFP36L2, HSP90AB1, RPL31, RPL36,
RPL11, LAMB3, RPL30, C6orf132, S100A6, RPL37, KTN1, RPL18, CAV2, S100A10, DSG2, HMGA1, ZC3HAV1, LIMA1, FOSL1, EIF1, RPL19, IFI27, LAMA4, RPS14, ERO1A, MUC13, RPS27, NACA, TPI1,
IFI6, RPS6KA5, TPM4, RBM25, TJP1, KRT19, SLK, RPS25, PFN1, RPL35, RAB7A, PKM, RPS21, P4HA1, MCU, RPS23, KRT18, STAT1, EGR1, SERBP1, RPL32, TMBIM6, RPL17-C18orf32, GOLGA4, RPL5
